Organism: Homo sapiens
Source: Harmonizome dataset CMAP Signatures of Differentially Expressed Genes for Small Molecules
Set type: small molecule perturbation
Association: gene-small molecule associations by differential expression of gene following small molecule perturbation
Measurement: gene expression by microarray

Increased expression (98):
ACTG2, ADCK2, AFF4, AQP7, AQP9, ARHGAP26, ARHGAP35, ASMTL, BCAP29, BGN, CCL2, CD79B, CDHR2, CEACAM7, CELF2, CELSR2, CHRM5, COL14A1, CORO2B, CRLF1, CRTC1, CTNS, CYP2A7, DCN, DST,
DUSP1, DUSP10, EIF3F, EML3, ENTREP2, FOXO4, FUT5, FZR1, GABBR2, GFRA2, GPR15, H4C1, IL11, ING1, KCNS1, KMT5A, KRT34, LAMB4, LIPG, LOC390998, LOC729164, LPAR4, LRP4, LRRK1, MAP7,
MAPK10, MDFI, MGAM, MRM1, MS4A6A, MSL3, MTA2, MUC4, NNAT, OAS2, ODAM, OR1G1, OR2F1, P2RY6, PIK3IP1, POU5F1B, PPP1R1A, PPP1R7, PRKAR1B, PRMT2IP, PRUNE2, PSG5, PTPRN2, PYY, RARG,
RPS6KA6, SARM1, SCARB2, SCN10A, SIX3, SLC17A7, SLC4A3, SLN, SORBS1, SPTBN1, TBC1D1, TBC1D22A, TBCD, THRB, TNFRSF9, TOP3A, TSPAN8, TYR, UBOX5, URB1, WIPF1, WSB1, ZFP36L1

Decreased expression (96):
ABT1 ACSL4 ACYP1 ANKRD27 ANKZF1 ARHGDIB ATG9A ATP13A2 BAG4 BANK1 C1orf115 C5 CDC37L1 CDK9 CHPF CLDN15 CMAS DCAF17 DDX31 DDX60 DZANK1 EFNA3 ERN2 EXOC5 FADS2
FAIM FEM1C FUT1 H2AC14 H2BC10 HSPB8 IFIT2 IMPACT IQCE IREB2 JUNB KLK6 LRP5L LUC7L LY6G5C MAGEA6 MAP9 MAPK3 MCRS1 METTL25B MICU1 MMACHC MMS19 MORC3 MRNIP
MRPS34 MVP MYL12B MYLK NADSYN1 NRSN2 NUBP2 PDZD2 PGAP6 PGGT1B PKIG PKMYT1 PLA2G15 PLAC8 PORCN PPP2R2D PPP6R3 PRMT7 PTDSS2 RASSF1 RGCC RNF121 S100A4 SCN1B SCYL2
SERTAD3 SIGLEC15 SLC12A8 SLC25A23 SLC38A6 SLC39A7 SNX16 SPAG1 SPATA2L TAF15 TAGLN3 TCTN1 TENM4 TM7SF3 TUBA3D TUBGCP5 USB1 USP27X USP6 ZNF350 ZNF629

Set: diclofenac-5861
